LY334370
Homo sapiens, Enrichr library Proteomics Drug Atlas 2023

Set type: proteins whose abundance changes after treatment with a compound
Resource: https://www.nature.com/articles/s41587-022-01539-0

Up-regulated or higher (146):
ALKBH7 PMF1 CHST12 UVSSA ZNF414 MADD LAMA2 RBMS1 BRD8 TMTC4 SMIM19 RNF115 SLC16A6 PCDH1 JPT1 NUDT18 ZNF146 E2F8 RASSF3 COA5 CMC2 ZNF335 TRIM11 ZC3H10 MED8
GON7 EGFL7 ZNF446 ZNF711 FRS2 LYST AKT1S1 F2RL1 C2CD4C GTF2E1 DCHS1 FKBP14 RABGGTB ANKRD36 MPDZ LIMCH1 ANTKMT TSC22D4 RNF13 RUNDC1 ITFG2 SLC25A36 TUB ALMS1 DPYSL2
CCT6B SLC35A4 BOD1 ZBTB2 SLC35E1 MKNK2 OGFRL1 ZNF428 CYP4V2 ZNF236 RAB28 DCAF10 CPEB3 CYP1A1 KCNK5 ALDH3B1 NEIL1 KLHL29 GAB1 ADPRHL1 DNAL1 VSIR ACTB ACD GLI2
HIF1A SCYL3 TIMM10B ZNF561 VGLL4 HES1 KRAS SBSN ZBTB44 ASPHD2 AP4S1 IGFBP2 SCD MTUS1 RNF126 SLC30A6 ZRANB1 PFDN6 CA8 UTP14C SLC71A2 CUX2 MT2A CCNDBP1 NFIA
MT1X NCOA4 PIM1 PCGF5 ALDH1A1 IL6ST CAND2 NR1H2 TFPI TIMM10 METTL3 SNAI1 ATXN2 MNX1 KLK7 MYO15B ENY2 PPP1R2B BSDC1 MYO19 BIRC5 AP5S1 FAM171A1 AP5Z1 WASHC3
ASDURF CD63 TIMP1 ABI1 ERRFI1 MICOS10 PRIMPOL UHMK1 ZC3H6 TADA2A PPP2R2D INVS GAPDH TAX1BP1 CNBP TSPAN3 TSPAN33 BLOC1S6 GEMIN8 GMEB2 STK16

Down-regulated or lower (149):
- SAC3D1 (SAC3 domain containing 1)
- BPTF (bromodomain PHD finger transcription factor)
- USP20 (ubiquitin specific peptidase 20)
- ZNF655 (zinc finger protein 655)
- PHLDB3 (pleckstrin homology like domain family B member 3)
- AIFM2 (AIF family member 2, ferroptosis suppressor)
- ZNF268 (zinc finger protein 268)
- RNF181 (ring finger protein 181)
- SUGCT (succinyl-CoA:glutarate-CoA transferase)
- ZNF395 (zinc finger protein 395)
- RCOR1 (REST corepressor 1)
- CEBPZOS (CEBPZ opposite strand)
- POLR1D (RNA polymerase I and III subunit D)
- CAB39L (calcium binding protein 39 like)
- NME6 (NME/NM23 nucleoside diphosphate kinase 6)
- FBLIM1 (filamin binding LIM protein 1)
- RPL10A (ribosomal protein L10a)
- KDSR (3-ketodihydrosphingosine reductase)
- PKM (pyruvate kinase M1/2)
- RPP21 (ribonuclease P subunit p21)
- HSPBAP1 (HSPB1 associated protein 1)
- RETSAT (retinol saturase)
- UQCRH (ubiquinol-cytochrome c reductase hinge protein)
- SYT17 (synaptotagmin 17)
- NISCH (nischarin)
- LIPA (lipase A, lysosomal acid type)
- NAAA (N-acylethanolamine acid amidase)
- SEZ6L2 (seizure related 6 homolog like 2)
- PPT1 (palmitoyl-protein thioesterase 1)
- REV3L (REV3 like, DNA directed polymerase zeta catalytic subunit)
- MARS2 (methionyl-tRNA synthetase 2, mitochondrial)
- GPATCH2L (G-patch domain containing 2 like)
- PLEKHN1 (pleckstrin homology domain containing N1)
- KMT2B (lysine methyltransferase 2B)
- SLC33A1 (solute carrier family 33 member 1)
- SLC25A21 (solute carrier family 25 member 21)
- INTS5 (integrator complex subunit 5)
- IGFBP5 (insulin like growth factor binding protein 5)
- GCNT1 (glucosaminyl (N-acetyl) transferase 1)
- POLR2H (RNA polymerase II, I and III subunit H)
- PJA1 (praja ring finger ubiquitin ligase 1)
- CNTNAP1 (contactin associated protein 1)
- KPTN (kaptin, actin binding protein)
- ARHGAP19 (Rho GTPase activating protein 19)
- ASAH1 (N-acylsphingosine amidohydrolase 1)
- WDR83 (WD repeat domain 83)
- ZNF646 (zinc finger protein 646)
- BCORL1 (BCL6 corepressor like 1)
- FBXO41 (F-box protein 41)
- ZNF581 (zinc finger protein 581)
- ADCY6 (adenylate cyclase 6)
- TP73 (tumor protein p73)
- SETD9 (SET domain containing 9)
- SERBP1 (SERPINE1 mRNA binding protein 1)
- MED22 (mediator complex subunit 22)
- PCBP4 (poly(rC) binding protein 4)
- RPS19BP1 (ribosomal protein S19 binding protein 1)
- MEST (mesoderm specific transcript)
- TSKU (tsukushi, small leucine rich proteoglycan)
- SCNN1A (sodium channel epithelial 1 subunit alpha)
- CLGN (calmegin)
- ALG8 (ALG8 alpha-1,3-glucosyltransferase)
- CAMK1 (calcium/calmodulin dependent protein kinase I)
- BET1 (Bet1 golgi vesicular membrane trafficking protein)
- ZCCHC10 (zinc finger CCHC-type containing 10)
- N4BP3 (NEDD4 binding protein 3)
- SP140L (SP140 like nuclear body protein)
- ZNF780A (zinc finger protein 780A)
- RBP7 (retinol binding protein 7)
- SLC16A7 (solute carrier family 16 member 7)
- SIDT2 (SID1 transmembrane family member 2)
- PLEKHG1 (pleckstrin homology and RhoGEF domain containing G1)
- ARSD (arylsulfatase D)
- NDUFAB1 (NADH:ubiquinone oxidoreductase subunit AB1)
- RNF139 (ring finger protein 139)
- PRKD3 (protein kinase D3)
- UQCR10 (ubiquinol-cytochrome c reductase, complex III subunit X)
- CHST3 (carbohydrate sulfotransferase 3)
- ANKRD12 (ankyrin repeat domain 12)
- GPATCH11 (G-patch domain containing 11)
- YPEL5 (yippee like 5)
- TM7SF2 (transmembrane 7 superfamily member 2)
- HNF4A (hepatocyte nuclear factor 4 alpha)
- LSM4 (LSM4 homolog, U6 small nuclear RNA and mRNA degradation associated)
- RAB30 (RAB30, member RAS oncogene family)
- ADAMTS7 (ADAM metallopeptidase with thrombospondin type 1 motif 7)
- CELSR3 (cadherin EGF LAG seven-pass G-type receptor 3)
- NR1D2 (nuclear receptor subfamily 1 group D member 2)
- NRM (nurim)
- ZNF552 (zinc finger protein 552)
- ZNF544 (zinc finger protein 544)
- SELENOH (selenoprotein H)
- FAM171B (family with sequence similarity 171 member B)
- TYRO3 (TYRO3 protein tyrosine kinase)
- CCDC43 (coiled-coil domain containing 43)
- PWWP3B (PWWP domain containing 3B)
- LYPD3 (LY6/PLAUR domain containing 3)
- TMED4 (transmembrane p24 trafficking protein 4)
- NUDT15 (nudix hydrolase 15)
- TANGO6 (transport and golgi organization 6 homolog)
- DSE (dermatan sulfate epimerase)
- MCOLN2 (mucolipin TRP cation channel 2)
- TANGO2 (transport and golgi organization 2 homolog)
- FBXO33 (F-box protein 33)
- ENC1 (ectodermal-neural cortex 1)
- FUT1 (fucosyltransferase 1 (H blood group))
- COL6A6 (collagen type VI alpha 6 chain)
- ITGB5 (integrin subunit beta 5)
- FANCL (FA complementation group L)
- TESK1 (testis associated actin remodelling kinase 1)
- PDSS1 (decaprenyl diphosphate synthase subunit 1)
- TCTN3 (tectonic family member 3)
- AMDHD2 (amidohydrolase domain containing 2)
- IFIT3 (interferon induced protein with tetratricopeptide repeats 3)
- TM9SF3 (transmembrane 9 superfamily member 3)
- PIK3CD (phosphatidylinositol-4,5-bisphosphate 3-kinase catalytic subunit delta)
- RETREG2 (reticulophagy regulator family member 2)
- COL6A3 (collagen type VI alpha 3 chain)
- ABCA3 (ATP binding cassette subfamily A member 3)
- LSM5 (LSM5 homolog, U6 small nuclear RNA and mRNA degradation associated)
- UTP23 (UTP23 small subunit processome component)
- ATG4D (autophagy related 4D cysteine peptidase)
- AUNIP (aurora kinase A and ninein interacting protein)
- MAN2B2 (mannosidase alpha class 2B member 2)
- TRPM7 (transient receptor potential cation channel subfamily M member 7)
- PPP1R3D (protein phosphatase 1 regulatory subunit 3D)
- OMA1 (OMA1 zinc metallopeptidase)
- THAP9 (THAP domain containing 9)
- ABHD5 (abhydrolase domain containing 5, lysophosphatidic acid acyltransferase)
- ATF1 (activating transcription factor 1)
- ZNF124 (zinc finger protein 124)
- IFITM3 (interferon induced transmembrane protein 3)
- DST (dystonin)
- PLEKHB1 (pleckstrin homology domain containing B1)
- ISL2 (ISL LIM homeobox 2)
- CCNT1 (cyclin T1)
- MIEN1 (migration and invasion enhancer 1)
- EIF5A2 (eukaryotic translation initiation factor 5A2)
- GRID1 (glutamate ionotropic receptor delta type subunit 1)
- MYH2 (myosin heavy chain 2)
- NIPA2 (NIPA magnesium transporter 2)
- ARG2 (arginase 2)
- ZNF189 (zinc finger protein 189)
- FBP2 (fructose-bisphosphatase 2)
- TMEM185B (transmembrane protein 185B)
- CERS2 (ceramide synthase 2)
- DNAJC14 (DnaJ heat shock protein family (Hsp40) member C14)
- FGF2 (fibroblast growth factor 2)
- KDELR1 (KDEL endoplasmic reticulum protein retention receptor 1)
